CRCGN015_MCF10A.WT.HP_24H:H11
Homo sapiens, Harmonizome dataset Carcinogenome Chemical Perturbation Carcinogenicity Signatures

maleic hydrazide 33.1 um perturbation at 24 h in MCF10A.WT.HP (Carcinogenome)

Set type: small molecule perturbation
Association: gene-small molecule perturbation associations by differential expression of gene following small molecule perturbation
Measurement: gene expression by L1000 assay

Increased expression (12):
- IDE (insulin degrading enzyme)
- ZW10 (zw10 kinetochore protein)
- CCL2 (C-C motif chemokine ligand 2)
- WIF1 (Wnt inhibitory factor 1)
- HYOU1 (hypoxia up-regulated 1)
- MAMLD1 (mastermind like domain containing 1)
- FPGS (folylpolyglutamate synthase)
- ARID5B (AT-rich interaction domain 5B)
- DDX1 (DEAD-box helicase 1)
- STX17 (syntaxin 17)
- ALDH1A1 (aldehyde dehydrogenase 1 family member A1)
- RAB11FIP2 (RAB11 family interacting protein 2)

Decreased expression (18):
STUB1 PPP2R5E TES CCDC86 DNAJA3 CHMP4B NME3 PAM16 TSR3 RHOT2 EEF1AKMT4-ECE2 SLC6A15 SUPV3L1 STAMBP CALCB MRNIP MUS81 KCNK12
